Huh7 Jumonjic Inhibitors Rac1 GSE125518 4
Homo sapiens, Enrichr library RNAseq Automatic GEO Signatures Human

Study: GSE125518
Set type: genes differentially expressed between conditions of a GEO RNA-seq study

Up-regulated or higher (250):
ABCC3, ABLIM3, AC007192.4, AC240274.1, ACACB, ACLY, ACSL1, ACSL3, ACSS2, ACSS3, ADGRD1, ADM2, ADRA2C, AJUBA, AKNA, ALDH1L2, ANK2, ANXA3, APOL6, ARHGEF2, ASNS, ASNSP1, ASS1, ATF3, BBC3,
BEX2, BHLHE40, BMF, C1RL, CAPN5, CARS1, CBX4, CCNB1IP1, CCNG2, CCPG1, CD55, CDKN1C, CEBPG, CELSR1, CELSR2, CHAC1, CLGN, CLIC4, CLIP1, CTH, CYP1A1, CYP51A1, DAB2, DDIT4, DENND10,
DESI2, DHCR7, DNAJC10, DOCK11, ELOVL5, EPB41L5, ERG28, ERN1, ERRFI1, F7, FADS1, FADS2, FAM219B, FASN, FBXO25, FGL1, FLNC, FLVCR1, FUT1, FYN, FZD4, G0S2, GARS1, GCLC, GDF15,
GNAZ, GPAM, GPT2, GRB10, GRPEL2, GTF2IRD2B, GTPBP2, HABP4, HDAC6, HMGCR, HMGCS1, HOXB9, HPN, HSD17B12, HSPA13, IBTK, ICA1L, IGSF3, INHBE, INSIG1, ITGA6, ITPRIPL2, KDM4A, KDM7A, KIF21B,
KLF11, KLF7, KLHDC7B, KLHL24, KLHL29, LAMP3, LIPG, LMCD1, LMO4, LONRF1, LOXL4, LPIN1, LRRC8D, LSS, LTBP1, LVRN, MAN2A2, MAP1B, ME1, MKNK2, MLXIPL, MORN4, MSMO1, MTHFD2, MTHFR,
MTRNR2L8, MTSS2, MVP, MXD4, NAMPT, NBPF1, NEDD9, NEU1, NFE2L1, NOSTRIN, NPC1, NRP2, NUAK1, NUPR1, OGFRL1, OLFM3, OPTN, PACS1, PCK2, PCSK9, PDCD4, PDP2, PFKFB4, PHLDA1, PHYKPL,
PKD1, PKD1P6, PLEKHH2, PNPLA3, PNRC1, PPM1E, PPP1R15A, PPP2R5A, PSAT1, PTP4A3, PXDC1, RAP2A, RASD1, RBCK1, RCN1, RCN1P2, RGL1, RNF19A, RNF41, RP11-403F21.4, S100P, SARS1, SAT2, SC5D, SEMA3F,
SERPINA3, SERPINE1, SERPINE2, SESN2, SH2B3, SH3BP2, SHC2, SHMT2, SKIL, SLC16A13, SLC1A4, SLC25A36, SLC2A6, SLC34A2, SLC38A2, SLC38A3, SLC3A2, SLC43A1, SLC48A1, SLC6A9, SLC7A1, SLC7A11, SLC7A2, SLCO4C1, SMIM14,
SMOX, SNHG32, SNORC, SNTB1, SPRING1, SPTLC2, SQLE, SRC, SRCIN1, STARD4, STC2, STX3, STXBP1, SV2A, SYNE3, TCEA1, TCIM, TES, THBS4, TM7SF2, TMC7, TMEM268, TMEM97, TMPRSS9, TNFRSF12A,
TP53BP2, TP53INP1, TP53INP2, TRIB3, TRIM8, TSC22D3, TSPYL2, TUBB2B, TUBE1, UAP1L1, ULBP1, ULK1, UNC5B, UNC93A, VASH2, VAT1, VEGFA, VLDLR, WARS1, XPOT, YPEL2, ZBED3, ZFAND1, ZFP69B, ZNF621

Down-regulated or lower (250):
NUSAP1, NOL11, HELLS, PSRC1, EFHD2, NCLN, KIFC1, NDRG1, TUBB6, H2BC12L, AGR2, PLK1, STRA13, CKB, CEBPD, TUBB4B, CDC25A, TSLIG3A, AURKA, FANCD2, RAD54B, HSPA1B, NOL6, LRPAP1, POLD1,
LIG1, PRDX4, ARHGEF39, TMEM141, ACADVL, CTSC, SORD, TGM2, E2F2, FANCG, LDHA, LRFN1, SPTLC3, HSP90AA1, NDC80, DDIAS, MAP2K3, POLR1G, PRMT7, SACK1D, GYS1, C1S, CCR6, FAM111B, MASTL,
CCDC86, CA2, CSE1L, PAXX, TTLL12, MCM10, WDR62, TK1, TGFB1, PDIA4, COQ8A, MGLL, PKMYT1, MCM6, TIPIN, KIF22, TTK, TUBG1, TYMS, AP1B1, ZWINT, BIRC5, POLR2E, NIBAN2, CENPK,
ORC1, ATAD3B, MELK, NCAPG, CALR, MSH2, ESCO2, KIF11, PSMD2, AURKB, FANCI, KIF18B, PGAM1, E2F8, NCAPG2, JPT1, RECQL4, MGME1, ATOX1, CCNA2, TPX2, CDC20, MYBL2, POP1, SLC43A3,
MCM5, PSMD11, CD320, CDC45, ESPL1, NCAPD3, PSMD3, DNAJC9, UNG, BRI3BP, ASRGL1, SOD1, LMNB1, PIMREG, CDK2, CCNB1, SAPCD2, HJURP, TCF19, SIPA1, DHFR, SKP2, PARP1, TONSL, RACGAP1,
KNG1, SPDL1, PGK1, H2AX, THOP1, ANLN, TOMM40L, PSMB2, PRMT5, MCM4, DNA2, PSMD1, FAM151A, CCDC167, TACC3, RASL11A, MTHFD1, SHCBP1, GPX3, AP1M1, SPAG5, RAD51AP1, GINS1, PCLAF, IL17RB,
LMNA, HMGB2, VSNL1, MRI1, KIF23, SNRNP25, CPB2, ERCC6L, HMGN3, SH3BP1, RBM14, LRG1, POLA2, FIRRM, IKBIP, TFDP1, ANP32E, SPC24, FGB, RFC3, CNOT11, IFI30, GBA3, ARHGDIA, POLR2J4,
CDCA8, TRIP13, DDX23, UHRF1, H1-2, FKBP4, RRM1, EXO1, GINS4, FBXO5, CRISP3, CRELD2, CA12, KIF2C, TRMU, MYCN, DDC, DLGAP5, BHMT2, HOXD1, WDHD1, WDR76, ELAC2, CENPO, PCDH20,
ALDH5A1, UBR7, PYCR3, ASF1B, MAP3K11, SKA3, CDX2, NACC1, KLHL13, NCAPH, CDCA5, CCNF, SDF2L1, PSMD12, H2AC6, CALML4, ATP5MC1, HEPACAM2, MCM3, GPI, FEN1, FUBP1, CIP2A, CDCA3, CDK1,
CCDC34, MCM2, RRM2, GLA, NUDT1, PSMC4, CSTF2, RBM38, TRIM31, TMT1B, NME4, TMEM86B, AFMID, GDA, HSPA2, RGS2, GLYCTK, KIF20A, PKM, SRRT, MYCBP, PSMD13, DNMT1, FGA, PEG10
